Organism: Homo sapiens
Source: Harmonizome dataset CM4AI KOLF21J CRISPRi Gene Perturbation Atlas
Set type: gene perturbation
Association: gene-gene perturbation associations by differential expression of gene A following perturbation of gene B
Measurement: gene expression by RNA-seq

Increased expression (223):
SLX1A, CYP27B1, ZAP70, CPLX4, POMC, ADH4, ACOT12, CYP26A1, GPR101, SETSIP, PCDHA5, SLFN14, ACVRL1, RAB41, TDRD9, TPSD1, POSTN, FAM221B, SPACA7, CHRNA10, PTGDR2, PADI1, NHLRC1, IL33, DNAH8,
NEUROD2, ANKRD30A, CD34, R3HDML, FXYD2, DSPP, NRSN1, NR2F1, C10orf67, CCDC83, PMCH, STAP1, CFAP54, KCNRG, C19orf67, TNNI1, SLC35G5, DNASE1L2, DNASE1L3, FGL1, BTC, TNFRSF6B, IL22RA1, NPPB, SLC26A4,
FAM153A, NTRK1, SLC6A2, FGF20, UPK3A, HLF, SIX6, MILR1, CYP26C1, PKP1, CIITA, GABRA6, ADH1A, TUBB8, XCL2, FAM90A1, WT1, RS1, CXorf65, SGPP2, CYP4A11, C8orf48, CD300E, TNFSF15, CASP4,
PNMA5, ARL14EPL, GJA3, CHI3L2, IL9R, VSTM1, HK3, SAMD7, KLK7, HAO2, NPIPA8, WNT7A, MAB21L3, CLDN14, PNLIPRP1, NIPAL4, VWA7, C11orf16, SERINC4, CALHM3, SLC17A8, CCN6, GPR62, BTG4, SRD5A2,
STRC, TEX29, SFTA2, CLEC18A, LMX1A, ETV3L, LAMB4, OR56B2, POU4F1, NKX6-1, CTXND1, CA5A, CTSS, CFAP141, MYH6, LCN1, TLR4, RPA4, PCDHGB1, WDR93, TIMD4, S100G, NUTM2D, AMER2, MYH13,
SMIM22, VTCN1, FGF10, AQP1, ITPKA, GDF10, PPY, TPTE, STMND1, ABCC12, MR1, BTNL8, ADGRG7, RGS11, UBQLNL, GP5, RESP18, GCOM1, GRIN1, MICOS10, GHRHR, ZNF804A, RRH, PAGE4, DTNBP1,
FADS3, GJA5, MITD1, RPS18, KCNMB2, ZBTB25, LNP1, JUND, TUBGCP3, RHCE, PRSS50, TBX15, IL11, HS3ST3B1, DARS2, PTCH1, CPHXL2, TREH, NDUFAF6, COXFA4, ACO2, SGO1, CLDND2, STRAP, RAPGEF4,
CNOT4, IQANK1, NOMO1, RAB13, RAB3IL1, GPAT2, EIF4EBP1, PHIP, ARAP1, COX6B1, IGFBP5, PLXNA4, SLC1A1, ARHGEF38, MRPL20, KMT5B, GVQW3, NCAPH, MGAT5B, VPS41, SLC19A1, UBA5, NDUFS3, WDCP, BZW2,
NLGN3, SPRY4, ZNG1C, CRABP2, RAB11A, MYO3A, GUCD1, RER1, OCIAD2, GIP, HSD17B7, CCDC68, LGI2, ZNF335, SEMA7A, IER3, AXL, LYG1, ST8SIA6, STK24, MAP6D1, METTL22, PREX2

Decreased expression (114):
- DNAH7 (dynein axonemal heavy chain 7)
- KLK14 (kallikrein related peptidase 14)
- WNK4 (WNK lysine deficient protein kinase 4)
- PIK3AP1 (phosphoinositide-3-kinase adaptor protein 1)
- CFAP57 (cilia and flagella associated protein 57)
- GPRC6A (G protein-coupled receptor class C group 6 member A)
- NCBP2 (nuclear cap binding protein subunit 2)
- PRCD (photoreceptor disc component)
- GOLGA6A (golgin A6 family member A)
- TNFSF13 (TNF superfamily member 13)
- SAMD15 (sterile alpha motif domain containing 15)
- AMDHD1 (amidohydrolase domain containing 1)
- PDCL2 (phosducin like 2)
- CD177 (CD177 molecule)
- C6orf118 (chromosome 6 open reading frame 118)
- MNX1 (motor neuron and pancreas homeobox 1)
- ASAH2 (N-acylsphingosine amidohydrolase 2)
- CD8B (CD8 subunit beta)
- ADGRE3 (adhesion G protein-coupled receptor E3)
- PHOSPHO1 (phosphoethanolamine/phosphocholine phosphatase 1)
- BCL2L15 (BCL2 like 15)
- PRR22 (proline rich 22)
- SPATS1 (spermatogenesis associated serine rich 1)
- SPACDR (sperm acrosome developmental regulator)
- IGIP (IgA inducing protein)
- KY (kyphoscoliosis peptidase)
- ASGR2 (asialoglycoprotein receptor 2)
- ALKAL1 (ALK and LTK ligand 1)
- P2RX3 (purinergic receptor P2X 3)
- ZPBP (zona pellucida binding protein)
- TMEM238L (transmembrane protein 238 like)
- HMX3 (H6 family homeobox 3)
- SPHKAP (SPHK1 interactor, AKAP domain containing)
- FASTKD3 (FASTK mitochondrial RNA regulator 3)
- PLK3 (polo like kinase 3)
- CBX4 (chromobox 4)
- SPMIP2 (sperm microtubule inner protein 2)
- ZNF524 (zinc finger protein 524)
- TRAP1 (TNF receptor associated protein 1)
- CLUL1 (clusterin like 1)
- OSBPL1A (oxysterol binding protein like 1A)
- CBX6 (chromobox 6)
- KCNT2 (potassium sodium-activated channel subfamily T member 2)
- MAZ (MYC associated zinc finger protein)
- EPG5 (ectopic P-granules 5 autophagy tethering factor)
- INPP4B (inositol polyphosphate-4-phosphatase type II B)
- TRIP11 (thyroid hormone receptor interactor 11)
- SLC25A20 (solute carrier family 25 member 20)
- SHC3 (SHC adaptor protein 3)
- EEF1AKMT1 (EEF1A lysine methyltransferase 1)
- PAPSS2 (3'-phosphoadenosine 5'-phosphosulfate synthase 2)
- NBPF26 (NBPF member 26)
- BICDL2 (BICD family like cargo adaptor 2)
- H2BC4 (H2B clustered histone 4)
- GLMN (glomulin)
- PPM1L (protein phosphatase, Mg2+/Mn2+ dependent 1L)
- ITGA6 (integrin subunit alpha 6)
- HP1BP3 (heterochromatin protein 1 binding protein 3)
- TRAPPC11 (trafficking protein particle complex subunit 11)
- PRRT3 (proline rich transmembrane protein 3)
- SCMH1 (Scm polycomb group protein homolog 1)
- DRC11 (dynein regulatory complex subunit 11)
- UBA1 (ubiquitin like modifier activating enzyme 1)
- C5orf15 (chromosome 5 open reading frame 15)
- ADAM33 (ADAM metallopeptidase domain 33)
- ITGB4 (integrin subunit beta 4)
- RAB31 (RAB31, member RAS oncogene family)
- RAB19 (RAB19, member RAS oncogene family)
- SLC44A1 (solute carrier family 44 member 1)
- SPARCL1 (SPARC like 1)
- CDK2AP2 (cyclin dependent kinase 2 associated protein 2)
- DLGAP1 (DLG associated protein 1)
- ARHGEF15 (Rho guanine nucleotide exchange factor 15)
- LBP (lipopolysaccharide binding protein)
- MEOX2 (mesenchyme homeobox 2)
- SPN (sialophorin)
- RGPD5 (RANBP2 like and GRIP domain containing 5)
- QRFPR (pyroglutamylated RFamide peptide receptor)
- SRSF9 (serine and arginine rich splicing factor 9)
- PRTN3 (proteinase 3)
- NUTM2E (NUT family member 2E)
- SSC5D (scavenger receptor cysteine rich family member with 5 domains)
- SPDYE16 (speedy/RINGO cell cycle regulator family member E16)
- DYM (dymeclin)
- ZNF697 (zinc finger protein 697)
- UBE3D (ubiquitin protein ligase E3D)
- SMARCA2 (SWI/SNF related BAF chromatin remodeling complex subunit ATPase 2)
- ZNF580 (zinc finger protein 580)
- DLGAP4 (DLG associated protein 4)
- FMO3 (flavin containing dimethylaniline monoxygenase 3)
- GARIN2 (golgi associated RAB2 interactor family member 2)
- GREM2 (gremlin 2, DAN family BMP antagonist)
- IPO8 (importin 8)
- POM121C (POM121 transmembrane nucleoporin C)
- NUDT21 (nudix hydrolase 21)
- ANG (angiogenin)
- MRFAP1L1 (Morf4 family associated protein 1 like 1)
- HMG20A (high mobility group 20A)
- TCF4 (transcription factor 4)
- IRF2BP2 (interferon regulatory factor 2 binding protein 2)
- ERN1 (endoplasmic reticulum to nucleus signaling 1)
- SNRPD3 (small nuclear ribonucleoprotein D3 polypeptide)
- TRPC4AP (transient receptor potential cation channel subfamily C member 4 associated protein)
- RUNX2 (RUNX family transcription factor 2)
- MTR (5-methyltetrahydrofolate-homocysteine methyltransferase)
- NAPEPLD (N-acyl phosphatidylethanolamine phospholipase D)
- OR2H2 (olfactory receptor family 2 subfamily H member 2)
- SYT15B (synaptotagmin 15B)
- FLVCR1 (FLVCR choline and heme transporter 1)
- CACNB4 (calcium voltage-gated channel auxiliary subunit beta 4)
- PBX3 (PBX homeobox 3)
- ELOVL1 (ELOVL fatty acid elongase 1)
- C2orf68 (chromosome 2 open reading frame 68)
- TNRC18 (trinucleotide repeat containing 18)

Gene set: HAPLN4
